Gene list: DTYMK
Species: Homo sapiens
Database: Harmonizome dataset CM4AI KOLF21J CRISPRi Gene Perturbation Atlas
Description: deoxythymidylate kinase (thymidylate kinase).  (NCBI Entrez Gene Database, 1841)
Set type: gene perturbation
Association: gene-gene perturbation associations by differential expression of gene A following perturbation of gene B
Measurement: gene expression by RNA-seq

Increased expression (278):
FNDC11, KCTD19, RSPH6A, SPI1, NPIPA8, LGSN, GDNF, CACNG2, TOMM20L, MEIKIN, RANBP3L, KCNK15, SPINK9, LIME1, P2RX2, TFEB, BSND, AKAP3, TEKT5, IL1R1, GBX2, H4C14, OR52P1, ENPP3, MMP20,
ITPRID1, MEIG1, STOML3, SKOR2, RRAD, MRPL53, TBX18, RIMBP2, HTR6, SLC26A1, SPATA31A6, NPPC, CD19, SPINK4, UGT1A8, PON1, TAS2R10, NYAP2, SLC28A2, TNFSF15, WNT8B, MISP, MUC20, MUC22, HBB,
PTGS2, MYO1G, ATP1A4, OVCH2, PAX5, LGI1, MAGED4, LRRC56, PAX6, SLC22A13, OLFM4, RSPO3, OPRL1, DIRAS3, MFAP5, MYOM2, GUCY2D, MPP4, FOLR1, DNAAF19, TMPRSS4, PROX2, ADRB3, MYEOV, FOXC1,
GCSAM, C15orf62, ARL14EPL, GATA4, OR7D2, APOBEC3A, CAPN9, ZAR1, CPNE8-AS1, SYT15B, LOC124903233, H4C12, TMEM272, EZHIP, DEFB131B, JAML, CCDC187, GBP3, SLC22A8, DYNAP, LTA, TMCO2, OR1R1, ITK, PTGDR2,
PRB4, RAB44, TMEM229A, USH1G, TAS2R5, NTRK2, HAPLN2, CCDC91, TFEC, PRG4, ASIC4, WNT9B, NPIPB7, ZAR1L, ALG10B, BARX1, OPLAH, MIP, GDF10, FAM187B, TRPM5, LRRC43, CTF1, KCNK9, GAGE10,
ZSCAN4, NOG, C18orf63, CEBPA, SERPINB11, CTAGE9, SLC11A1, LRRC46, APOH, LAMP3, LAMP5, OR14A16, RNF224, EPX, PRRX1, GNG8, CHRFAM7A, TBPL2, SMIM22, BMX, CBX8, ALDH3B1, NYX, DEFB136, MEIS1,
ADCY4, KRT36, CASQ1, LAMB4, DKK1, FCER1G, GOLGA8T, CCDC170, LOXHD1, RGS8, KLK14, FBXO47, EGR3, UTS2R, PPP2R2B, SPEF1, SCNN1D, ACSBG2, NOBOX, PGR, GTF2H1, ITGA8, TRPM1, CEACAM20, RAB7B,
TMEM88, VWC2L, RHOJ, NFE2, ANGPTL6, XCR1, IFITM10, CACNG3, TAS2R43, ASCL3, TTC36, ANGPTL3, IL37, SPAG6, CD80, DCST1, PF4V1, SLC10A6, DUOXA1, ERAP2, NKPD1, CLCNKB, TPRX1, INAFM1, SLC25A42,
LUZP1, BBS10, SULT1A3, RGS22, PRX, CRIM1, P3H1, IER2, GLT8D2, TBXA2R, LY96, EXT2, ACOX2, EPHA5, MEPE, ADCY5, ZNF696, C10orf90, MANSC4, DONSON, NFKB2, CYB561, HDGF, TWNK, C12orf56,
KIF26B, GLIS3, C17orf58, CNTROB, LARGE2, SELENOO, H2BC21, MAP3K5, MEGF10, KNDC1, AGFG2, RPL39, SCD, MARK4, SYVN1, PSMG4, CPSF3, TPR, CCDC69, ZCCHC3, EIF2D, PGAP6, CMTM3, SNAPC4, UBE2O,
PDE6G, SLC22A31, COPS9, FAXC, ZNF354A, SLC24A3, ZBTB25, DGUOK, SCO1, DCUN1D1, CCT7, SCN5A, PGM3, PIK3CD, RAB40C, VAV3, H2AC20, ERG, WDR5, NRXN1, ZSCAN29, MAP3K4, GARNL3, ISG20L2, NFXL1,
TRIM68, ETFBKMT, ADH6

Decreased expression (122):
DTYMK, MAP1LC3A, ZNF524, MYT1, KANK2, PROKR2, PDZD7, SLC5A5, ZNF618, XKR9, ARID5B, IFTAP, BAIAP2, CSNK1D, EBF3, PLK5, GPRC5A, CRYGB, TMEM154, SPINT4, CMPK2, LY6G5C, FRMPD2, EDN3, C2orf80,
OXSM, PCDHGB7, TENT5D, MATCAP2, MAGIX, ARMC5, CD200R1, MOB3C, FBXL22, TACSTD2, GOLGA6L10, LRRC55, PTPRQ, MSX1, SURF1, KATNB1, BUD23, TNFRSF11B, MMP21, POU3F4, TAF1B, SLC12A8, LRRC51, RSBN1, ERV3-1-ZNF117,
HIBADH, ACO2, PRSS3, NACC2, KRTCAP2, TAMALIN, SLC26A8, ALG1L2, TMEM221, TFAP2C, PCDH15, ATP5PB, RRN3, FAM171A1, GTF3C5, CTTNBP2NL, TAFA5, GID8, WDR18, CHMP1B, PLEKHG1, MAD2L1, COPS4, EXOC5, ARFGEF3,
DDR1, AKAP5, SGCZ, PAGR1, COX14, WASHC2A, EXO5, PLPP1, VPS37B, FBXO2, TBC1D4, SLC31A1, OTUD1, KDELR3, CCDC178, RASGRF1, ZBTB12, WDR91, INSYN2B, SLC29A4, MRPS14, CIMAP3, CASK, SFPQ, SYT12,
TRNAU1AP, PRR11, GALNT11, GAL, GRB7, KANSL3, PCSK6, PGRMC1, ATP1A1, TEX14, NTF3, PIEZO1, AP3D1, RBM34, INTS2, RAB21, TSC22D1, PWP2, CTNNB1, CHCHD6, FOXI3, CYP2C8
